Organism: Homo sapiens
Source: Harmonizome dataset LINCS L1000 CMAP Signatures of Differentially Expressed Genes for Small Molecules
Set type: small molecule perturbation
Association: gene-small molecule associations by differential expression of gene following small molecule perturbation
Measurement: gene expression by L1000 assay

Increased expression (78):
1060P11.3 BAG3 HLA-DQA1 KCTD12 MEF2C TSPAN8 CXCL14 KRT17 TWIST1 CGRRF1 GADD45A DNAJB1 KYNU CYBB ABHD4 KRT14 GULP1 CXCL2 MYBPC1 KDM5A CSRP1 FASTKD5 E2F2 IFI27 PMEPA1
HERPUD1 SIK1 MLLT11 SLC7A11 NTRK2 HSPA6 ABHD6 NRIP1 TSPYL5 CXCL8 DNAJB4 SPRR1B PKP1 MMP1 CXCL5 HSPH1 SSPN NEAT1 EFNB2 LIMS1 IL1R2 TLR4 CLIC5 DUSP1 ALDH1A1
GAS1 MEIS1 CCL18 CYB5R1 KRT6B IPO13 G3BP1 PPFIA1 ME1 SERPINH1 PDE4DIP ABCF3 HLA-DRB1 DDIT4 CKMT2 CXCL10 SEL1L3 HLA-DPA1 SULT1C2 KRT6A HSPD1 CLEC2B BACE2 HMOX1 MAOB
PRSS21 MSRB2 TBP

Decreased expression (63):
CHST2, CENPA, LMNA, UGP2, ENO1, CNPY3, VCAN, ABAT, FAM13A, VAMP8, FGB, PON2, SDC2, AOX1, INA, STS, TRIM14, CAMK2N1, EIF5A, ERBB3, MUC1, CDC25B, CXCL12, PBX3, F11R,
CAST, MARCKS, CDC20, ADIRF, CCNE2, CCNA2, TOX3, SORL1, LITAF, HILPDA, AGRN, CTSC, MGLL, SLC5A6, AKAP12, SCNN1A, AUTS2, SEPTIN9, PEG10, NR2F1, TGFBR2, DLK1, RBPMS, UBE2C, ELF3,
DDAH1, ANXA4, NR2F6, SOX4, GATA3, SLC11A2, TNIP1, FBXO11, GPM6B, DUSP6, IGFBP4, RBP4, CRIP2

Set: BRD-K88510285_B675700.cdx_RMGI_6.0_h_0.04_um
